Silenced gene: SULT1A2
Species: Homo sapiens
Database: CM4AI KOLF21J CRISPRi Gene Perturbation Atlas, Harmonizome

Up-regulated genes (223):
MAP3K7CL, TBC1D9B, GPR62, RAPSN, DNASE1L2, EXOSC2, PARP3, HCRTR1, AGR2, LOC114841035, HBA2, NRN1, DYDC2, SERPINA10, CAPN14, PCGF6, MPPED1, MTCH1, PCDHB11, STT3A, EGR2, SP140, DCAF12L2, TRPM8, DAO,
APPL2, PLSCR5, ANKRD63, AQP7, MS4A3, C19orf38, FAM181B, ADGRG3, RSPH10B, PGAM4, TJP1, ERVFRD-1, ICAM4, TUBGCP3, TLDC2, ARMH4, SMKR1, SLC25A29, KCNJ8, KCNK15, CHTF8, ABCB1, GPC4, TMEM219, F2RL2,
CCDC163, RIMBP2, NDUFAF2, ST6GALNAC1, CPED1, CST6, GDPGP1, THRAP3, TRPA1, PAX6, KLHL28, HTD2, KDM8, GPR6, SERPIND1, CH25H, ANGPTL6, GANC, PLIN3, CD2AP, SOX7, MEOX2, PLA2G2A, OPN1SW, GAS2L2,
ZC3H11C, ITGBL1, C11orf16, NWD1, INTS11, CYP2E1, NMUR1, CARNS1, CDK11B, PCDHGA5, PAK3, IFT70A, PLA2G4C, HTR7, ARHGEF35, PSTPIP1, FGF17, ANKRD16, SMIM45, RPP38, BET1, KLK7, MARCOL, FAM86B2, SLC46A1,
AQP10, PENK, MTNR1B, PRELID2, HTR6, PRRC2A, FAM90A1, MITF, GAB3, CFAP95, OTOA, SIGLEC7, SCARA5, H4C15, PCDHGA1, HS3ST3A1, RSPH1, ACTR6, MICOS10-NBL1, GPATCH8, ACKR1, RIBC1, PLA2G4E, GDPD5, TAFA3,
INIP, VTCN1, CTXN1, PABPC1L2A, CNTN2, GOLGA6B, FYCO1, THSD8, SPOCK2, EPHA5, SLC25A45, ELFN2, TRIM17, ZNF804B, TNNI3K, SH2D3A, MMRN1, CASTOR1, ART1, ZACN, SLCO1B3, VSX2, CNDP1, GSDMA, ASB12,
ADGRF5, HS3ST5, MEOX1, ADAD2, CSF1R, TICAM1, PARPBP, NLRP6, APOBEC3H, HPSE, CCR8, ORM2, LIG3, F10, KIAA1755, DPPA3, TMPRSS15, ODAD4, FOSB, ACP4, DCDC2B, TMEM82, SLC26A8, APOBEC4, CCDC42,
OTUD6A, ZNF420, ACTL8, KLK15, LNPEP, SLC10A5, GGACT, IL23A, KAT6A, C17orf114, LOXL4, ALOXE3, CTSE, IGFBP7, NEU4, ERFE, SGPP2, RPS14, TNFRSF14, RPS19, GPT, GOLGA8R, FNBP1, FGF16, S100A2,
HLA-DPA1, TMEM221, THTPA, OOSP3, ZNF563, LY96, TMCO5A, BHLHA9, RCL1, GIPC3, CHRNB2, TDRD1, MYT1L, SLC30A10, PRDM6, GSN, CRYBA1, RPS28, TRPV5, ZNF75A, GDA, TRIM31, DNAAF19
